Organism: Homo sapiens
Source: Enrichr library Sciplex Drug Perturbation Signatures 2025
Set type: genes differentially expressed after treatment with a drug or compound
Resource: https://jaspar.elixir.no/

Up-regulated or higher (498):
AARS1, ABCA12, ABCA5, ABI1, ACOD1, ACTR2, ADAMTS19, ADGRV1, ADRM1, AGFG1, AGO2, AHCYL1, AHNAK, AIG1, ANKRD13C, ANKRD17, ANXA2, APOD, ARFGEF3, ARHGEF28, ARL15, ARPP19, ATF7IP, ATG2B, ATG7,
ATP1A4, ATP2A2, ATP2A3, ATP6V0B, ATP6V0D1, ATRNL1, ATXN2, AXIN1, BCAS3, BLM, BRI3BP, BRIP1, BSG, BTN3A3, CA12, CADM1, CALM1, CANX, CAPN8, CAPRIN1, CCDC14, CCDC171, CCDC186, CCT4, CD2AP,
CD63, CDC42BPA, CDK17, CDK19, CDKAL1, CDV3, CEP128, CEP15, CERCAM, CHKA, CHLSN, CKAP4, CLINT1, CLIP1, CLSTN2, CLU, COL12A1, COMMD10, COX5A, COX5B, COX6C, CRYBG1, CS, CSDE1, CST3,
CTPS1, CTPS2, CTSA, CTSB, CTSD, CTTN, CYB561, D2HGDH, DDB2, DDX39B, DDX3X, DENR, DHDDS, DHX15, DHX9, DIAPH3, DIDO1, DIP2B, DIP2C, DLG1, DNAJC22, DNMBP, DOCK1, DRAM1, DSCAM,
DYRK1A, EDRF1, EEIG1, EFR3B, EID1, EIF4E3, EIF4EBP2, EIF4G3, ELAPOR2, ELK4, ELP2, ELP4, EMB, EML4, EMSY, EPHA6, EPS15L1, ERC1, ERC2, ERCC6, ESYT2, ETF1, FAF1, FAM168A, FANCI,
FBXL19, FDFT1, FERMT2, FGF12, FGF13, FLNB, FUBP3, FUS, FUT8, FXYD3, FZR1, GALNT1, GALNT11, GALNTL6, GATAD2B, GFPT1, GINS1, GLRA3, GNA11, GNAQ, GNAS, GNPNAT1, GOLM2, GOLPH3, GON4L,
GPATCH2L, GPD2, GRB2, H2AC6, H2AZ2, HEATR1, HECW2, HELLS, HINT1, HLA-E, HNRNPC, HOMER1, IER2, IER3, IMMT, INSIG1, INTS1, ITGB4, ITM2B, JTB, KANSL2, KAT6A, KCNC3, KDELR1, KDELR2,
KDM2B, KIAA1328, KIF13A, KIF21A, KIF2A, KIF2C, KMT2E, KPNA1, KRT18, KRT8, KRTAP11-1, KSR2, LAGE3, LAMTOR4, LAPTM4A, LARGE1, LARP4, LCOR, LDAH, LITAF, LNPK, LRCH3, LRMDA, LRRC58, LRRFIP2,
LTAP1, LY6E, MACROD2, MALRD1, MAN1A2, MAN2A1, MAP2K1, MAP3K21, MAPKAP1, MBTD1, MECOM, MED13, METTL16, MFGE8, MICALL2, MIPOL1, MLLT3, MNAT1, MNX1, MORF4L2, MPP2, MRPL13, MRPL41, MTSS1, MUC1,
MYADM, MYB, MYL12A, MYOF, N4BP2L2, N4BP3, NAA50, NALF1, NAT8, NBAS, NBEA, NCAM2, NCAPD2, NCAPG2, NCOA3, NCOA6, NECTIN1, NEK7, NEO1, NFATC2IP, NFATC3, NIPSNAP1, NOC2L, NPC1, NPDC1,
NPEPL1, NPNT, NSD2, NSD3, NT5C2, NUFIP2, NUP107, NUP153, NUP155, NUP160, OCIAD1, OCIAD2, OLA1, OST4, OTUD4, P4HB, PABPC1, PAN3, PARD3B, PARD6B, PAXBP1, PCMTD1, PCNX1, PDCD4, PDE6D,
PDIA3, PDIA6, PDPR, PERP, PGR, PHACTR2, PHACTR4, PHF21A, PHKG2, PHLPP2, PITPNB, PKM, PKP4, PLA2G12A, PLXNB2, PMEPA1, POGZ, POLA1, POLA2, POLG2, PPA1, PPM1D, PPM1E, PPM1G, PPP1R13B,
PPP2R2A, PPP6R3, PREX1, PRKAR2A, PRKCA, PRKCSH, PRKD2, PRKDC, PRKG1, PRLR, PRSS23, PRUNE1, PSEN1, PSME4, PTBP3, PTGES2, PTPN1, PTPRK, PUM1, PUM2, QPCTL, QRICH1, RAB31, RAB3GAP1, RACK1,
RAD51C, RAD9A, RALGAPA1, RALGAPA2, RALGAPB, RAP2C, RAPGEF2, RBBP8, RBCK1, RBFOX2, RBM25, RBM3, RDX, REEP5, RERE, REST, RFX3, RFX7, RHPN2, RMND5B, RNASEH2C, RNF181, RNF19A, RPL13A, RPL19,
RPL21, RPL28, RPL29, RPL3, RPL30, RPL7, RPL9, RPS15, RPS2, RPS20, RPS21, RPS3, RPS6KB1, RPSA, RTRAF, RUFY1, SCARB2, SEC11A, SEC16A, SEMA3C, SENP2, SEPTIN7, SERBP1, SERP1, SERPINA3,
SET, SFTPA2, SFXN2, SIMC1, SINHCAF, SIPA1L1, SLC17A5, SLC19A1, SLC1A5, SLC25A21, SLC25A25, SLC25A5, SLC27A2, SLC30A5, SLC30A6, SLC35D1, SLC38A2, SLC39A1, SLC39A6, SLC7A2, SLC9A7, SMAD3, SMC4, SMC6, SMG6,
SMIM14, SNRPA1, SNX27, SORT1, SPATS2, SPIDR, SPPL2A, SPPL3, SPRED2, SPTBN1, SPTSSB, SRMS, SS18, SSH1, SSR2, ST14, ST6GALNAC2, STAT3, STAU1, STK26, STK38, STK39, SUCO, SUFU, SULF2,
SUPT3H, SYNGAP1, SYNGR2, TAC4, TACC1, TAF2, TANK, TAOK1, TASP1, TBL1X, TBL1XR1, TET3, TFF1, THRAP3, THRB, THSD4, TIAM2, TMCC1, TMED10, TMEM117, TMEM131, TMEM248, TNKS2, TNRC18, TOP3A,
TOP6BL, TPI1, TPM4, TPRN, TPT1, TRAM1, TRAPPC8, TRAPPC9, TRERF1, TRIM33, TRIM37, TRIP12, TSLIG1, TUBD1, TUBGCP2, TYW1, UBE3A, UBE4B, UBL3, UGDH, UGT2B15, UQCR11, USP32, USP34, UST,
UTRN, VPS35, VPS45, WASL, WNT7B, WRNIP1, WWOX, XPO1, XRN2, YARS1, YIPF3, YLPM1, YWHAZ, ZCCHC7, ZFX, ZHX3, ZMYM2, ZMYND8, ZNF106, ZNF367, ZNF638, ZNF800, ZNF804B

Down-regulated or lower (498):
ABAT, ABCA3, ACTN4, AGAP1, AGR2, AHCYL2, AK1, AKAP10, AKAP13, AMZ1, ANK3, ANKFY1, ANKRD50, ANKS1B, ANP32B, AP2B1, APBB2, APOLD1, APPBP2, AREG, ARFGEF1, ARHGAP21, ARL6IP1, ASAP1, ASAP2,
ASH1L, ASPM, ATAD2, ATIC, ATP5MG, ATP6AP1, ATP8A2, ATXN1, ATXN7L1, BASP1, BAZ2A, BBX, BCAS1, BCAS4, BCL2, BCOR, BIRC6, BLTP2, BMPER, BPTF, BTBD1, BTBD7, CA2, CAB39, CABLES1,
CACNG4, CACUL1, CALCR, CARM1, CARMIL1, CAV1, CBFA2T2, CBFA2T3, CCDC125, CCDC170, CCDC6, CCND1, CCSER1, CD44, CD9, CELSR1, CELSR2, CENPE, CENPF, CHFR, CLASP1, CMIP, CNKSR3, COA1, COL4A5,
COPS6, CPT1A, CRIP2, CSE1L, CSNK2A2, CTNND2, CUEDC1, CUL1, CUL2, CUL3, CUX1, CXXC5, DAAM1, DCAF5, DCDC2, DDAH1, DDHD1, DDX17, DDX5, DDX6, DEK, DFFA, DGKH, DGKZ, DHX29,
DIS3L2, DLGAP3, DLGAP5, DNM1L, DNM2, DOP1B, DPH6, DSPP, DSTYK, DTNA, DTNBP1, DYNC1H1, DYNC2H1, DYNLL2, ECPAS, EEA1, EEF1A2, EEF1B2, EEF2, EIF3E, ELF3, ELOF1, EMP2, ENOX2, ENSA,
ENTREP1, EPB41, EPB41L5, EPHA4, EPN1, ERBB3, ERBB4, ERCC6L2, ESR1, ESRRA, EVL, EXOC4, EXOC6B, FAM120A, FAM222B, FANCC, FAU, FGD4, FHIT, FKBP5, FLNA, FOXO3, FREM2, FRMD5, GAB2,
GALNT10, GALNT6, GAPDH, GCC2, GDNF, GFRA1, GGA2, GIPC1, GK5, GLCCI1, GLO1, GLYR1, GNA12, GNA14, GNB2, GOLGA4, GPC6, GPSM2, GREB1, GRHL2, GSE1, GSK3B, GSPT1, GTF2I, GTF3C1,
GTPBP4, H3-3B, HACD3, HDLBP, HEATR5A, HELZ, HIF1A, HIP1, HIVEP3, HMCN1, HNRNPF, HP1BP3, HPCAL1, HS3ST3A1, HSP90AA1, HSP90B1, HSPA8, HSPB1, HUWE1, IFI27, IFI6, IFITM3, IGF1R, IGFBP5, IGSF3,
IMMP2L, INSR, IQGAP1, ISG15, ITFG1, ITPK1, IVD, JARID2, JPT2, JUP, KAT6B, KATNBL1, KATNIP, KDM4B, KDM7A, KHDRBS1, KIF14, KIF5B, KLHL20, KMT2A, KMT2C, KPNB1, KRT19, KRT80, LARP1,
LDLR, LDLRAD4, LEO1, LGALS3BP, LMAN2L, LMNA, LNX1, LONP1, LONRF2, LPCAT1, LPP, LRIG1, LRP1B, LRRFIP1, LSG1, M6PR, MACC1, MACF1, MAP3K1, MAP3K20, MAP3K5, MAP4K5, MAP7, MAPKAPK2, MARCHF7,
MAVS, MB21D2, MBD5, MBOAT7, MCCC2, MCU, MDN1, MED13L, MFN1, MIB1, MIDEAS, MIS18BP1, MKI67, MKLN1, MPP7, MRTFA, MTA3, MUC5B, MUSK, MYCBP2, MYH14, MYL6, MYO1B, NAALADL2, NAV1,
NBEAL1, NCKAP5, NCOA2, NDUFB9, NEBL, NECTIN2, NF1, NFATC2, NHERF1, NIPAL1, NIPBL, NLK, NMD3, NOS1AP, NPAS3, NPEPPS, NPRL3, NPTN, NR3C1, NR6A1, NRCAM, NRIP1, NRP1, NT5C3A, NUCKS1,
NUP98, ORAI2, PARD3, PARP14, PBX3, PCNT, PCNX2, PFDN4, PFKL, PGK1, PHC3, PHIP, PIK3R1, PIP4K2A, PITPNC1, PKN2, PLCB1, PLCB4, PLEKHA7, PLXNA4, PNISR, PNKD, PPDPF, PPIB, PPP1R12A,
PPP2R5C, PPP4R2, PPP6C, PRC1, PRKCE, PROSER2, PRPF40B, PRR11, PRRC2A, PRTG, PSMB1, PSME1, PTGFRN, PTPN11, PTPRE, PTPRF, PUS7, PYGB, RAB10, RAB11FIP3, RAB28, RAB7A, RANBP17, RAP1B, RAPGEFL1,
RASA2, RASSF8, RB1CC1, RBM12B, RC3H1, RCOR1, RERG, RHBDD1, RHOBTB3, RNF130, RNF216, RPL15, RPL27, RPL32, RPL35, RPL4, RPLP0, RPS19, RPS6, RPS8, RSF1, RTN4RL1, RUVBL1, SAMD12, SAPCD2,
SCAF11, SCAF8, SCAI, SCD, SCFD1, SERPINA2, SF3B1, SFPQ, SGCG, SH3BP5, SH3RF1, SHANK2, SHLD2, SHROOM3, SIDT1, SIK3, SIL1, SLC24A3, SLC25A43, SLC9A2, SLCO3A1, SLIRP, SLX4IP, SMARCA2, SMC3,
SND1, SNRPB, SOCS4, SOX4, SPATA13, SPATA17, SPOPL, SRGAP1, SRPK1, ST8SIA4, STAP2, STAT1, STC2, STOX2, STRBP, STX16, SUMF1, SYT1, SYT12, SYTL2, TAF12, TAGLN2, TANC2, TAOK3, TAPBP,
TASOR2, TBC1D9, TBCD, TC2N, TCF12, TENM3, TGFBRAP1, THOC2, TMEM120B, TMEM150C, TMEM164, TMEM192, TMEM64, TMEM65, TMOD3, TNK2, TNPO3, TOGARAM1, TOMM20, TOP1, TOP2B, TP53BP1, TPCN1, TPD52L1, TPX2,
TRAP1, TSC22D2, TTC6, TXNDC12, TXNIP, UBA6, UBAP2, UBC, UBE2D2, UBE2D3, UBE2E1, UBE2E2, UBE2M, UBE3D, UBR5, UBXN4, UEVLD, ULK1, USP3, UVRAG, VAV2, VDAC2, VKORC1L1, VMP1, VPS72,
VSIG10, VWA8, WARS1, WDR43, WWC1, WWP1, XBP1, XRCC5, XYLT1, YME1L1, YWHAE, ZBTB35, ZBTB7A, ZFP36L2, ZMYND11, ZNF217, ZNF431, ZNF609, ZNF644, ZNF791, ZNFX1, ZNRF1, ZZEF1

Gene set: MCF7 A-366 100NM 24H
